# ZMIZ1

Organism: Homo sapiens
Source: CM4AI KOLF21J CRISPRi Gene Perturbation Atlas, Harmonizome

Up-regulated genes (284):
ACTL10, ADAM7, ADAMTS5, ADAMTS9, ADGRG1, ADTRP, ALKBH6, ALOX15, AMDHD1, AMOTL1, ANKRD61, ANKRD62, AP1B1, APBB3, APOL3, ARID5A, ARL5C, ASAH2, ASB15, ASIC5, ATG5, ATP13A4, AVP, B3GALT2, BCL2L14,
BSX, BTNL8, C11orf16, C11orf42, C12orf76, C1QL2, C1QTNF1, C2orf72, C5AR2, CA5A, CALR3, CAP2, CARD6, CBLIF, CCDC83, CCDC85A, CCN3, CD177, CD226, CD274, CD5, CDH17, CDH9, CEND1, CFAP53,
CHADL, CHRFAM7A, CHRM4, CHRNA10, CIITA, CIMIP2B, CLCNKB, CLDN22, CNST, CPA1, CPB2, CTBP2, CXCL14, CXorf65, DCAF4L1, DENND2A, DLX4, DMTN, DNAH10, DNAI7, DOK2, DRC7, DRD2, DUSP13B, ECM1,
EDN2, EEA1, EFNA5, EGLN2, EGR2, EMG1, EPB41L3, ERAP2, EVPL, EXOC1L, FAM161B, FAM163A, FAM3D, FCGR3A, FCN1, FGF6, FMOD, FRS3, FYB1, GADD45A, GATA1, GATA4, GATA5, GCNT7, GCSAM,
GDF6, GDF9, GJA4, GLIPR1L2, GLOD5, GNAO1, GNAZ, GNG11, GNG13, GNRH2, GOLGA5, GPR18, GPR50, H4C14, HAL, HAT1, HBZ, HCRTR2, HGFAC, HLF, HMCN1, HOATZ, HOOK1, HRCT1, HTR4,
HUS1B, IDH3B, IFT22, IGSF23, IHO1, IL18R1, IL1A, IL22RA1, IL32, IMPG1, IRF2BPL, KCNA7, KCNE1, KCNMB1, KLF4, KLK3, KLLN, KREMEN1, LEKR1, LGSN, LRP4, LRRC25, LRRC43, LRRIQ3, LSM3,
LTBR, LYRM1, MACROH2A2, MAEL, MAGIX, MAMLD1, MAP3K11, MAP3K2, MCPH1, MFSD6L, MGAT4B, MINDY1, MMP12, MRPL27, MRPS6, MTTP, MUC1, MUC17, MUC6, MYLK2, MYMK, NAP1L2, NDC80, NDST4, NOTUM,
NPFF, NUP88, NUTM2A, NYAP2, OAS2, OR2A5, OR2AG1, OR52E5, OSGIN1, PABPC4L, PADI1, PAX3, PBX4, PCDHB10, PCDHB9, PCDHGB7, PDF, PELI1, PFN4, PHACTR4, PLCXD3, PLET1, PLGLB1, PLIN1, PLK5,
PMCH, PODN, POU2F3, PRB1, PRR4, PSMA8, PSPN, PTH1R, PTK6, PTTG2, RABGEF1, RBMX, RERGL, RFLNB, RGS5, RIMBP2, RNASE6, RSPH10B2, RTL9, RUVBL2, SAXO5, SCN3B, SCRN1, SDR16C5, SEMG1,
SFTPB, SFXN3, SH3TC2, SIPA1L3, SLC10A6, SLC2A7, SLC39A2, SLC46A2, SLC49A4, SLC4A1, SLC6A17, SNX11, SPATA46, SPINT3, SPMAP1, SPMIP10, SRPK3, SRSF6, ST7L, STAB1, STKLD1, SUN5, SVEP1, TAF7L, TBC1D10C,
TBC1D3L, TEX53, TMEM139, TMEM156, TMEM215, TMEM272, TMEM88, TNS2, TOX, TP53TG5, TRIM36, TRPC5OS, TSKS, TSPEAR, TUBB8, UBAP1, UBE2L6, UNC45B, VNN1, VSX2, VTCN1, WASF1, WEE1, WNT16, XPA,
ZFPM2, ZNF277, ZNF546, ZNF737, ZNF750, ZNF85, ZNF875, ZNF99, ZP1
